Gene list: plicamycin homo sapiens gpl570 gse25127 chdir (part 1 of 2)
Species: Homo sapiens
Database: Enrichr library Drug Perturbations from GEO 2014
Study: GSE25127
Set type: genes differentially expressed after treatment with a drug or compound
Resource: http://www.ncbi.nlm.nih.gov/geo/

Up-regulated or higher (6395):
H1-4 PTGR3 LOC728093 BCL2L2 LOC399491 SENP1 DDX23 LEMD2 ANKLE1 DNAJC3 TMEM65 HEXD NUP205 KLF6 PHC3 DCAF5 JAKMIP3 SEC61B AGFG2 ZSCAN26 LOC100506713 JADE3 ZNF141 DKFZP586B0319 GNA14
TADA1 ZNF852 ZBED4 TNFAIP3 NOTCH2 A730017C20RIK RAI1 TMEM63B HSPA5 UNC5C KLF12 FLJ38379 VEGFA CENPC ASAP1-IT1 BICD2 SZT2 PDE3B RHNO1 SLC26A6 LL22NC03-75B3.6 TBX1 SLTM SERBP1 TMEM132B
SPAG1 COIL ALPK2 ZFP36L2 ATP9A RAB10 GLG1 SND1-IT1 DOCK6 ZNF628 TNFRSF12A BDP1 ST8SIA5 SEC16B LOC100133130 PISD INTS9 DNAJA3 EMCN UBE2O NOP16 RNF138 UBE2I S1PR5 TNC
LINC00312 AP4S1 TMEM44 SLAIN2 SKP2 TET1 CHAF1A SLC35F2 KPNA3 SDAD1 TRDMT1 DGKA FRA10AC1 LOC100506828 GTSE1 SAMD11 LOC646762 DOK1 ARK2C LHFPL2 EMSY MNT VPS33B NUAK2 MAGI3
WIPF1 METAP1D ST8SIA4 CHPT1 MAPK14 NCK1 BC048502 PURA PIGO SMG1 COL5A2 NACA PSEN1 DPY19L1P1 C1orf159 PRPF38A LNX1 MAPKAPK5 GPR107 CYP2R1 MLLT1 GABPA PRR12 EVA1C MTG1
SLC35C1 KCTD15 GGT7 KCNT2 KLHL9 ZNF544 FRMD3 NIN S100A13 DENND5B ZFX LOC100287572 C2CD2L LGI3 CPAP PROSER2 ZNF584 PRMT2 RAB3GAP1 TMEFF2 DEFB108A USP35 SENP7 MLL4 LOC100131067
ACOT8 OSMR C130079G13RIK ACTMAP EPC1 PPP1R1A GRHL3 TEX41 SMG9 ATG5 CR1 PCSK5 MARCHF4 TMEM68 IFT70A UBXN7 HNRNPA1 TMEM39A NUP85 FNBP1 RPL13A AMIGO1 POLR3E CAST SETD3
SLCO4C1 GP5 LOC644613 NRCAM STH DHX36 BOP1 TRPM3 STX2 DIDO1 UBE2E1 TMTC4 MBD6 TMEM185A BCDIN3D-AS1 INPP5B EPB41L4B LOC100287896 NUP210 MIER3 RAB35 DBP SNORD50B BCL2 GRAMD4
NOTCH2NLA PDCD2L ZNF322 SHPRH MYC TIGD2 HS2ST1 GUSBP1 SNRNP200 DHRS3 THRA VAPB USP31 CCDC112 LNPEP PIBF1 NOC2L INTS2 CAMKMT ARL8B RHBDF2 TAB1 MRPS18A OR7A10 AUNIP
CACNA1I MCMBP AP5M1 NMRK1 EXOSC9 GPA33 SSX4 CHMP7 VTI1A MCM3AP RFESD SLC25A33 LMBR1 INTS6 UBE4B KIF15 RAP2A DAPK3 NKTR SLC6A17 GET4 CXCL14 HOXD13 MAML2 NECAP1
TXNL4B ING3 CTTNBP2NL NUP155 ENAH DNAJB1 ERLIN2 NBPF10 WDR76 OIP5-AS1 CC2D1A PPP6C ABCC13 LIN54 GPNMB MYSM1 CEP162 ZFHX3 CRNKL1 EIF1B NUP54 REXO2 RPS15 RUBCN LRP6
FYCO1 SEMA3F NFE2L1 RCAN1 DSTYK RNF121 DLEU2 AP1S3 USP46-DT DOCK9 MB21D2 VAV3 LRRFIP1 POU3F2 ULK4 FCMR ZNF134 SON CYP2E1 PBX4 MLYCD PAIP1 LSM14A VPS37C DMAC2L
SNCAIP TECPR2 NIPAL4 SERGEF ITGA4 TBK1 ADAT2 METTL18 LMAN2L RAD50 HIPK2 ATAD2B SENP5 HOXA11 ICA1L ZEB2 XIAP OTX2-AS1 ARL17A AGPAT5 PGGT1B NFIA MTA1 ZNF112 UTP18
TIMELESS TBCCD1 TMEM11 NEIL3 EARS2 ZNF516 SPTAN1 MFN1 DGKE ZFC3H1 SERP1 IVNS1ABP MITF NBPF1 GALNT10 SHLD2 LOC284757 UBR1 LOC100507244 E030019B06RIK PMS2P5 LOC100287497 TET3 PTPN1 JAKMIP2
ZNF805 EPS15L1 TFEC CHAF1B ATP11B POLR3B TAMM41 CRTC3 TTC36 LMO4 FZR1 ANKS1B ME2 LSM14B THNSL1 NEAT1 FAM153A MPP2 TMEM94 MIA2 RPRD1B STK24 LOC344595 FNBP4 APC
EPPK1 CDC42EP4 NUP214 PSD3 TBC1D12 ZNF470 PRICKLE2 MYO9B LOC283508 SYNJ2 LOC100996344 RBMXL1 ITPKC MALT1 SH3GL1 GJC1 HIVEP3 FOXO1 NDUFB8 SLC17A5 SLC9A3-OT1 RBMS1 S1PR3 POLD3 PTGER4
BLTP3A DDX3X RIMS3 ADM2 C8orf76 HTR7P1 USH1C MTX2 IL36B SMARCA4 RFWD3 PPP4R3B MACF1 SLC9D1 SLC12A8 DROSHA ZNF207 RAD52 PPAN SNX4 CPM SHC3 ZIM3 WDR89 PLEKHA8
THTPA NCAM2 SLC4A4 AP2A2 GPATCH8 TNPO3 FLJ11292 LRRC8C OSBP ZCCHC7 RDH8 PCDH8 CCNA2 BOD1 SDK2 ANKFY1 TMEM71 CD44 SH2B3 KCNQ3 TRIM6 KCNK6 PUF60 CASZ1 RAB28
C1GALT1C1 BCL7B ZNF625 UGT8 CMTM3 ZNF678 NEK6 PPCDC NSD1 TSTD2 NPTN LOC400657 SRSF8 RABGEF1 YES1 EXT1 NUP188 PCDHB15 INTU LOC401320 TOPBP1 CBX2 BRD3 GKAP1 PPARA
NSL1 CRKL CFAP47 NBPF3 NT5C3A HECA SNX25 EFNA4 CRYBG1 FYRD1 HERC2P9 PRKRIP1 WNT5A FOXRED2 LZTFL1 RNF135 SNORA59A CASC3 TIPIN KANK2 SMIM7 SPTLC2 SMARCAD1 ZNF83 ATXN7L1
SSBP4 MARK2 SOX13 LRFN2 BCL2L1 UBQLN1 DCT HYCC2 PDLIM4 ICE2 PLXNA2 GRAMD2B FBXL19 TDP1 ASIC2 MFSD6 RCAN3 CARD8-AS1 ZNF382 RYR2 SLC1A4 IGF2BP3 GFOD1 SNHG8 C1orf21
SHROOM3 TMPRSS11E MTHFD2L SMPDL3A COLGALT1 EEF1E1 TWIST2 HORMAD2 TRIM2 SF3A2 AGO4 LOC100289026 MAP3K3 ASB16-AS1 NFAM1 PMEPA1 TRNAU1AP CERT1 ZNF280D TGOLN2 CBS E4F1 ANKRD26P3 ATP2B4 ITGB1
ST3GAL5 ZNF350 PROK2 POLR3G PABIR1 NUMB GRAMD1B PLEKHH3 WDR44 ROR2 CISD3 PPP2R1B LOC100505971 SPOUT1 HM13 OLMALINC PPHLN1 RTP1 SLC51A SLC1A1 TXLNA CCDC93 GPR161 HEMK1 GATAD2B
TMEM116 ALKBH6 CAPN15 CCDC8 LZTR1 FGL1 LOC100272216 PRR14L B9D2 CNTNAP3 CSNK1E SEMA6A CXCR3 SOS2 ZNF674 GNA12 RNF166 R3HCC1L MICAL2 ADIPOR2 TRIP10 BCLAF3 ERRFI1 LOC100506995 DUS4L
L3HYPDH TRPM6 CLUHP3 DBIL5P2 TCTA ASH1L MAP4K3 KAT5 AJUBA HSPA12A TRIB2 FLJ42627 ZNF114 RAB6A ZNF227 ARGLU1 PDCD1LG2 RAD54L GNL3 PSMG2 LRIG1 CENPB PANK2 TMEM220 NAIP
PRR5 LOC100286987 ACSL3 STAU2 BTF3L4 VPS53 GAPVD1 STK3 RORB CDK12 MAOA CDC25C PPTC7 EXOC2 RAB18 MLLT10 SLC22A23 INTS8 VAV2 FZD5 ZNF565 FAM222B PRSS23 SLC45A4 LOC90246
DENND4A EBLN2 ASPNAT ESS2 APBB2 UBASH3B WWP1 ZNF57 NBL1 SUSD6 LIMD1 MON1B ANAPC7 NUSAP1 TRAT1 PHRF1 PHF19 CRYBB2P1 ZNF132 TNIP1 CLSPN DDX46 MCC MKLN1 NBN
OR5I1 FBN1 EHD4 INPP4A EVC CARINH COMMD10 PEX16 SNX16 PGF SLC48A1 ZC3H6 LOC440993 SACK1A MED22 CADPS2 MICALL2 LOC100129447 GCLC SFR1 MTR SRCAP ARL6 MYLIP NANOS3
YDJC BICRAL VSIG1 INCENP MTFR1 RALBP1 RHOH TGS1 TUBD1 ARL8A THAP7 CCDC61 AKNA LOC100506844 ARMCX4 ANKRD50 SLC39A14 NUDT12 ATR ZRANB3 SYNM KCNH7 CCDC6 RBM15 SIPA1L1
ATG4B CYB561 FERMT1 SH3GL2 SACK1D DTD2 SAYSD1 ZNF230 TADA2B ESR1 ZNF493 SPATA18 TAL1 SAMD10 KCTD16 MEIOB MTPAP DENND2B ZNF598 LDAH ZFYVE16 THAP8 PER2 SMARCA2 RAB11FIP2
ADAM10 GUSBP3 FRS2 CAMK2G CHST12 ADNP TTLL5 ZNF519 ZCCHC4 MAGI2-AS3 MAP3K20 LAMA3 TEX19 LDB1 PAFAH2 LOC440894 LRRN1 GPLD1 SALL1 TACC3 CKAP5 ART4 SLC7A5 OPA1 NAA15
CA12 NAT10 ZNF765 ARHGAP35 SPATS2 PIGM ASCC3 VEZF1 MAEA SAP30BP HJURP KDM3A LINC02603 PRCC TBC1D2B APEX2 FOXK1 DAPK1-IT1 FMNL3 CWC25 CPEB3 RBM11 POGZ GOLGA1 DLGAP1
BTG2 CXCL8 BMP2 RBM20 ATXN3 SLC35G2 TMEM74 BFAR FAM85A SCN3A YTHDC1 SESN2 LRRTM4 ZNF248 LOC100130992 SMAD3 WDR37 GLS UST TIMM23 CFDP1 AKAP6 RB1CC1 COQ8B LARP7
LRCH3 LOC100129034 FBXW4P1 XKR4 BCL3 TNFRSF21 ABR CHMP6 GAS1 BTN2A1 SASS6 SLAIN1 TTBK2 GTPBP10 OCLN CACNB2 LOC158402 ARFGAP3 NKX2-2 LINC00189 PHLPP2 DDIT4 TRAPPC10 SCAF8 ZNF568
FAF1 ARHGAP12 RORA XPNPEP3 TGFBI AARS2 ATP2C1 RDX MYO5C IWS1 LOC100510292 ANGPT2 LOC100286921 LOC221272 KLF8 STMN4 MEOX2 B4GALNT3 ZFYVE26 FAM221B CEP85L HAS3 BNIP2 ARHGEF17 BBS10
CLRN1 PTPRD SLF1 ABCC4 ABCB8 GABPB1 TRPC4AP PROSER3 SHTN1 ZNF407 UNC5D GLE1 RBM17 TP53BP1 ERBB2 PURB TTLL12 SMA4 CIAO1 ASPSCR1 HIPK1 ZNF708 PCDH15 BAGE2 TRPM7
ORMDL1 LOC100507248 GPBP1 RNF168 TRHDE-AS1 LRP1B SLC19A3 RAD51 YY1 PYM1 CLIP1 ADSL MPDZ TRAF2 PIEZO2 UIMC1 LY6E-DT BET1 XRCC6 GOLGB1 VMA12 TMEM107 NLRP3 CABIN1 BMPR1B
TBPL1 GDF11 MSL3 TMEM219 RNMT MT-ND2 USP3 PRSS50 LOC285326 FNDC3A CYAT1 LOC440944 CCDC12 RPL28 TOGARAM2 MIR4453HG PKIG ENTPD5 SFXN1 BCCIP UBE2QL1 TIGD5 PRKAA1 TSFM AGAP4
LOC100132741 LEO1 DCTN5 KIF13B SULT1C4 MED12 FAM20C GABRA2 LOC100129961 WBP1L TMEM184B BICD1 LOC389834 LOC90784 UBR4 LEP FOSL2 NHEJ1 TSPYL5 CSNK1G2 USP24 AVL9 ARID2 MRPL17 MREG
FMN2 TTC12 SLC25A13 CDK5RAP2 CLIP4 PPP6R2 TSPAN14 POP1 ELAVL1 BC024479 TRIB3 DDIT3 ZNF208 GATA3 NSG2 SLC9A6 LOC100132891 NSMF ZCCHC2 CWF19L2 RSBN1 RAD51C ORC2 KHNYN STX6
HFE ACSL1 TASOR2 ZNF277 URI1 RASSF3 ZNF589 RPL22L1 FER PTPN14 TBC1D8 TCEANC2 DAPP1 PLEKHA3 ITGB3 PKP4 GDNF SHANK3 ARID4B FBXO42 CC2D2B NEBL BAZ1B CNOT3 NIBAN2
MAF HECTD2 TTC28-AS1 DIRC3 DGCR5 9930023K05RIK RAB20 SLC7A7 ANAPC10 LAMB1 PDILT MTMR3 GFRA2 IRF2BP2 PREX1 PLAGL1 PARP2 EDEM1 MIRLET7BHG MCAT NUFIP1 SEMA4B DVL1 CXCR4 BAMBI
YLPM1 LOC100506502 GIT2 SYT12 PPP3CC PRPF3 DEPDC5 UBAC2-AS1 STON1 ASAH2B GM4963 POU3F1 ANKMY1 RUFY3 CCDC88A VIRMA LIMS1 SPSB1 ALG9 PLXDC1 ANXA2 MERTK IFFO2 NBEAL1 BRCA2
LOC100286909 SLC29A2 EPB41L5 KMT2E ATL2 ARC OPALIN SIX3 ANKRD54 SBF2 CCDC138 CEP192 ATXN1 CCSER2 RBM44 MTERF4 TEX9 USP34 FLJ43489 CSDE1 RDH10 PTPRG TMCO6 SCYL3 DOK5
EGLN3 BLOC1S3 NMRAL2P IFNAR1 DIAPH2 CAVIN4 RAB2A ZNF610 ZBED3 IDH1 PPP3CA PRX TNFRSF19 ZBTB3 EPHA7 ZNF587B PRUNE1 TWIST1 RBMS3 DYRK1A ZNF324B FARS2 TMEM39B GMEB2 URB2
MTSS2 L2HGDH IFT88 PRXL2C ZXDC SNHG7 RAB11FIP3 ARHGEF28 WDR70 ORC5 FOSL1 EDNRB NF1 ZNF696 FAM120A KNSTRN PKDCC MYADM NTRK2 CYTH1 LEPROTL1 RAB33B SNHG4 HOXA2 LINC00648
NCOR2 CENPBD1P SNHG3 ZFP362 TAF1B PLEKHM3 ESRG CERS6 PTEN UGT1A7 PPP1R13B SGPL1 LOC100507443 PPP2R5A FERMT2 ISG20L2 DKK1 LOC100287627 PCK1 PTPRF MADD HEPACAM MS4A7 BORCS5 LARP4
CCDC74B PCBP3 ZNF777 IQGAP2 CPED1 TRIM9 ESRRA CD79A ANKRD29 MSH5 RGS2 WDR12 MTCL3 FYN MUS81 AMBRA1 NDE1 ATF6 SNUPN TOMM70 IST1 ZNF594 FANCB AZIN1 LOC100287241
ZNRF2 PDPK1 ALKAL2 HECTD4 PFN2 WDR33 ROCK1 AK4 HNRNPF RNF41 COLGALT2 FOXP4 POFUT4 ACACA CTTNBP2 TSEN54 EWSR1 TDRD7 USP22 SLC35G1 TMPRSS3 SFSWAP CTBS TICRR ZNF100
ARHGAP32 LOC729852 EVI5 FUT8 U2AF1 SLC30A6 CPS1 LYPD1 MFHAS1 ADNP2 ESYT3 PLK3 UTP20 FLOT1 TIAL1 METTL13 TNRC18 CFAP43 B3GALNT2 RGS10 PPP2CA RUFY2 LINC00458 LPCAT1 SLC22A25
TLCD4 CEP72 CDC25A ANKRD17 CSTPP1 XPO4 MAGI2 DAB1 HACL1 LOC100859930 KIAA0485 LOC647323 ZBTB1 XKR6 SLC33A1 LOC100132015 SMCHD1 SPIRE1 LOC645212 PKN2 ASAP1 ZNF689 PPP2R2A BTN3A1 KRIT1
GJA1 LRRC34 WAC BIVM FDXACB1 SMURF1 TRIM13 PTK7 GAN SYNDIG1 FBXO31 RETREG1 WWP2 ADORA2B STK4 WDFY2 NMNAT2 ZIC2 SLC6A6 QDPR DAG1 CNTD1 ZNF883 MTMR10 LRRC26
DISP1 FBXO8 KIAA1958 NFE2L2 MARS1 DCAF16 LCLAT1 UBE2Q2 TULP3 TLE3 PHTF2 APPBP2 HMGXB3 CYREN TCF4 SREBF1 TP73 ARL13B CTPS2 NBEA ACVR1 CUL1 ARFGEF2 CCNB1 FLNB
ZNF253 DDHD1 CCDC57 LOC642852 CCDC14 XGY2 CCDC88C ASTN2 TPST1 METTL2A PAX3 TASP1 SNX30 GPHRB RAB39B ZNF502 LOC100287515 LOC729307 GPHRA SESN3 TLX2 UBE2W CAD LOC100287628 SAFB
TMEM259 LINC00564 ZNRF3 LINC00619 TSPAN2 MARK3 KPNA1 NRDE2 RPAP2 PODNL1 IFT140 FLJ37201 CTNNA1 ZNF492 STK17A NFIC CFAP36 ARHGAP29 UTP14C RNF115 GRWD1 AKAP10 CPEB2 ABHD13 TUFM
CSPP1 ZNF526 RBM26 SMIM10L2B RAB3IP ZNF668 FBXL2 NMT1 EXOSC6 YTHDF2 PELI2 CTCF BRINP2 LMBRD1 NDST1 SCARB2 AK9 PAG1 TTC27 CCDC149 SEC14L1 GRIK1-AS2 DNAH12 MMP15 ZNF84
GMPPB PICALM DHRSX TULP4 LOC100996816 OPLAH OR2A9P ZYG11A PDP2 NUP160 LOC285812 ZNF143 MTM1 SDC2 ZBTB21 SKA1 LOC100507486 TTC32 ID4 HIPK3 AGK ACAP3 ZNF638 GNAO1 ZNF33B
HOXD11 NARS2 WWC2 ZNF175 SEPTIN9 PTPRK SLK TRPC5 PARM1 GORASP2 PPP1R3D TNS1 ZFP1 GPR75 IL5RA MATR3 CYLC1 DUSP12 STX17 LINC00662 USP25 REXO1 PEX2 TFCP2 FBXO9
PIGZ DGKH ARHGAP22 OGT TYR LOC253842 ZEB1-AS1 MED7 EPG5 HNRNPH3 FAM219A TMA16 SMCR8 FBXO28 SNAP25 RBM27 TBC1D9 STRN3 MEX3A ELOVL6 CLEC7A C1GALT1 CA14 TBL1X FLJ41455
COL5A1 LOC642980 PDE4DIP FUS UTP25 PIGB RREB1 BAG5 PEX14 ORC4 VRK1 ICMT ERAP1 CFAP100 FRZB SLC30A1 DLG3 TBC1D3G NSUN4 HAND2-AS1 SINHCAF GPRASP3 LOC283713 YTHDC2 INTS4
LOC100505729 MT-ATP6 DYNC1H1 DPH6 DCBLD1 EIF3J MED8 ZSCAN9 ATP6V1H ANKS6 LINC01312 MIDN CLN8 SDCCAG8 SLC25A16 TMEM41B PTPN12 SPATA6 PRKAR1A IMMT NKIRAS1 NAPB EIF1AY LMO2 B3GALT6
ZC3HAV1 SMAD4 LINC00645 IL1B YWHAH SLC17A2 NRG1 GPR39 MARVELD2 HSPBAP1 YEATS2 PPP3R1 PITPNB ELFN1 CHD1 TBL1XR1 CECR2 CBLN3 PODXL ID2B EPPIN UQCC1 TBC1D22B SRSF10 PWRN1
ADAM19 ZFAND4 TRIM16L HELT ZFTA WWTR1 MDM2 HDAC4 MYO16 MTARC2 DPYSL4 HOXD4 GMEB1 JMJD1C PDSS1 PTGR1 SLX4IP POT1 FITM2 SLC6A16 STK11 TMEM144 TRMT44 ARL10 FIZ1
RASA3 IFNA6 TRAF3IP2 STXBP6 ABRA RABIF NXPE3 IFT122 SSU72 POU4F2 PDGFC LOC145474 IGFBP3 SETD1B CASP4 XPO1 AMOTL1 MARCHF6 CLEC9A NAV1 TCF20 NOL9 CTPS1 BTBD7 ARHGAP42
NFAT5 FBXL3 HECTD1 GRIP1 HSPA9 PHKA2 NOC3L HIF3A FGFR1 NAA60 ALCAM PCBP1-AS1 GRK6 ATL1 ZNF546 IFITM6 C9ORF38 TRIM8 PHTF1 DHX15 SEMA4C TES TSHZ1 NDUFS4 MAP2K4
IFT80 RBMS2 PIEZO1 TM4SF4 PRRC2A TERF2 SLC38A12 ZNF367 ST3GAL1 MRS2 ZNF70 ARHGEF10 SH3KBP1 RAB14 LOC283435 STYK1 AURKB HPS3 SLC24A2 TBC1D24 JADE1 GBP5 SUSD4 DMXL1 ZNF423
KIAA0753 STK32B CAMK1D PDE4D RPS26P57 FSD1L FAR1 PAWR LINC01000 METTL1 SNTB2 NCOA7 DOP1B COA7 DACT1 KDM3B NGLY1 SF3B3 METRNL PSRC1 MTCL2 KCTD20 NPIPB7 NDUFS1 TREML4
SYMPK SNX18 IKBKG CCDC169 PHAF1 THRAP3 NBPF11 PLCH1 ANKAR GRB14 ZNF677 DOP1A ERAP2 LOC100507600 ETS2 SCAMPER CCNYL1 CLK4 HMOX1 HMGCR NPAS3 HMGA2 ACTBL2 CRAMP1 DYNC2I1
NR2E3 ZNF704 LOC440434 RIGI WHRN TAB3 PAK2 MROH2B LOC100289294 COL8A1 NBAS EYA1 DCBLD2 ZBTB16 CHST3 ADAMTS1 TOP2A ZNF592 RMDN2 SCGB2B24 AMZ1 CALD1 PDE7B STAT5B TMEM33
MVK MRPS2 OSCP1 TPX2 ZNF891 KIF18A TNFSF8 AP1M1 INO80D ZNF236 PLEKHA7 FIRRM MTND1P33 IGF1 CCDC50 VPS37A PCDHGA1 SNRPN FUT9 CAMK2D NAV3 SMAGP MGA TCFL5 UBE2H
CDSN COMMD2 PLEKHH2 TBC1D23 BICDL2 ABHD2 SP2 OSER1 KRABD4 HDAC7 GRM7 RHPN2 FAM13A PMM2 TPRXL WAPL RAP2B UBE2J2 ASF1A NEURL1B GBGT1 ZNF337 PPP1CC CCDC117 LOC100506392
ZNF334 PML PASK LOC286135 PI4KA MND1 HIRA SPATA22 B4GALT1 UBE2F PCNX1 FAM27B G2E3 IGSF10 PCDH7 CYB5D1 RPLP2 LETMD1 GK POU6F1 JAK1 FHIP2A ZDHHC18 PMS1 THEM6
SMAD6 OSBPL2 ZDHHC5 UXS1 PLXNB2 VRK2 ADRB3 BAALC-AS2 ZNF703 VPS36 JMJD4 TOM1L2 UNC80 SCD5 GABBR1 EFHC1 F3 ANO6 GRP DPF3 GPR135 IQCJ-SCHIP1 VANGL1 MT-CO1 BCAP29
ZNF780B PRORP RBM14 PCIF1 LOC26010 SERAC1 NOS1AP SPG7 BAHD1 ID3 CREB1 RAP1GDS1 USP46 NFIB CDC14B CAMSAP2 TRRAP PITPNA-AS1 LOC284009 NUP50 PAX1 BRAP MAU2 SCAND2P LOC145783
ANTXR1 ARHGEF2 TFAP2B KMT5B HPDL ZC3H18 DAAM1 PRPF18 ARHGEF4 ZMYM3 ENTPD6 DOK6 NOTCH1 ST6GALNAC3 DNAJC18 RGS16 ZDHHC21 ACTR3 TTLL4 PKD1L3 SGMS1 KIF2C KPNA6 TRMT10A SH3RF2
TRIP11 LOC727849 SIRPA DNAJC11 SCAF4 ANO1 DEFB119 ZNF362 TMEM67 LPCAT3 RPS6KA2 LOC100507263 PET117 NAA40 MAX SNW1 TNFRSF1A CCDC15 MIS12 ATF7 MIR23AHG ZNF578 ZNF410 DLC1 KCNK15
AIFM2 MGAT4C ATXN7 ZNF569 ZNF268 NUMA1 FAXC MVB12B NRDC ZNF197 NGEF PRDM11 WDR17 RNF213 LOC284260 RIMBP3B DELE1 TP63 PSG1 RFC3 ZNF496 TIMP3 DENND3 WASF2 LOC100506963
SERTAD4 POC5 LRATD2 ANXA2R DGLUCY SERPINB5 ZNF778 BAIAP2L2 ATAD2 DLG2 LDB2 AGO3 CNTRL TMEM70 ADGRF5 FOS QSOX2 ANKRD55 DNAH6 OSBPL3 KATNAL2 APOL9A ANLN TLL1 GM550
CSKMT DGCR8 EFCAB7 TAOK1 SCMH1 CASP2 RASA2 RTL10 LOC554206 FN3KRP ZNF30 MAB21L3 ZNF180 NOMO3 CYRIA ID2 CEP76 REV1 SLC6A1 DHX37 ACAD9 HES1 ZFAND3 ZSWIM6 SLC4A7
PRMT2IP PRR3 DICER1 IFNGR2 KCTD13 SLC25A22 SSX2IP ZBTB20 LOC401068 ANKRD10 KLF2 BAHCC1 CLEC12A EHMT1 UTP4 VRK3 ADAT3 TEAD2 MLF1 PYCR3 SLC71A2 ZNF232 CHSY1 AKIRIN2 LOC643623
CELF2 SRSF12 ADARB1 ZNF320 ZNF254 NPLOC4 HOXD3 ADGRG2 TRAM1L1 CATSPER2 ENG PARP6 TTC39B PPM1L USP30 SRGAP1 MLLT3 PPFIBP1 VAPA TBXAS1 WDR19 METTL6 KANSL3 MRGPRA3 ARHGAP9
MBOAT1 SLC38A2 PLCB4 PTPDC1 CNBD2 SLITRK5 PANX1 GANC FAM184A NOX1 CRIM1 CELF1 RNFT1 NANOG LMNB2 CENPK LOC728844 STAM PFKFB3 TPST2 RASSF2 ECPAS HUWE1 MYO1B NCOA6
EFTUD2 RHOT2 EPB41L4A-AS1 MTOR CCPG1 KNL1 ANGPTL4 MSC GM4841 PXN GLI2 LOC100506501 SMNDC1 ZNF287 ZNF766 PWWP2B GRSF1 SYNB GIN1 TNKS CASQ1 PHYHD1 TUT4 RIC1 FOXJ3
ZSCAN22 TMC6 CCDC9 ZBTB8A NFKBID UACA LDLRAD4 CCDC150 PDXK NDUFV3 MN1 XBP1 SSX3 PTGFRN PPIL2 RAF1 TK2 PTGER3 TRIM69 ZBED10P U2SURP EIF3B SETDB1 ATPAF2 NAIF1
TGFB2 L1TD1 UBC AGFG1 BCAS3 REPS2 FAM193A IGL EXD2 HS6ST1 SAMD4A TRAF5 FAM124A CASC16 LOC283357 ZEB1 SCARB1 DEAF1 CTSC MKI67 FCRL1 LYST LOC100132815 C9orf40 SPRING1
PPARGC1B RBM5 COL11A1 MPEG1 ZDHHC23 EXT2 FRAS1 DDX50 TMEM130 SIAH2 STAU1 AP4B1 LYN FAT1 LRRK1 EPM2AIP1 SLITRK6 SCAPER HIF1AN ERLIN1 ZFHX4 PPP1R3E BAZ2B PTPN13 CDC20B
BMF SPAG11A FPGT LATS2 RAMP3 BUB1B DNMBP MARCHF8 PLPPR5 NOL10 H1-0 ZNF649 PYROXD1 VPS37B LOC493754 RANBP2 USP37 RBPMS ADAMTS2 KLHL26 DNAJC5 PCDH17 C7orf33 SEC22A LMLN
ABHD11 MBTPS1 GLIS2 ARHGAP24 EIF4ENIF1 SLC25A32 CCDC91 NLRC4 NR2C2AP KIZ IL12RB2 TMEM242 NEMP1 GIMAP6 LYPLAL1 UMPS EFCAB14 MAST2 SGSH AGAP2-AS1 ELF1 PAX5 EXOC6 ZFP791 DDR2
GUCY1B2 ANKRD18A ZNF430 CHN2 ABCC5 BMPR1A EVC2 CROCCP3 IFNAR2 MBOAT2 DIMT1 BTN2A2 TIA1 UCHL1 MTHFSD RBM25 IQCE LZTS1 DLX2 AXIN1 APCDD1L-DT IMMP1L CUL5 ZNF45 MAP4
KDM6B LRAT GCNT2 TENT4B ZFP28 PNLDC1 DAB2 APH1B FRMD5 SPSB2 ACSL4 DHX30 DFFB ALG10 TRAF3IP2-AS1 ULK2 IGF2BP1 PCDHGC3 LINC02693 ZNF24 HOXA5 TBC1D31 RHBDD1 INHBA-AS1 TBCD
ABCB1 RUSC2 NIFK PHIP PPM1F PI4K2A IRF2 USP4 WDR47 DNAH1 ZNF521 PPP1R16A MRPS6 IFT54 MTF2 MT-ND6 BICC1 ARMCX5 PHF14 RPL32P3 FHL3 ARIH1 FRYL MRTFA LRRC37A2
RRP36 NAT9 GM4937 ZNF91 LOC100101267 ATP13A4 KBTBD11 GOLGA8A PTBP2 SCAMP1 VLDLR PRKCA CACNA2D1 STAT6 LOC646778 MGRN1 EFHC2 SMIM15 DUSP2 DLGAP4 LRRC15 FLJ32790 TCEA1 SERINC5 UNK
PHKA1 KIF6 ABHD17C EHD1 PPM1D C9orf85 SPRED2 TBC1D15 ELF2 GPN2 RAPGEF1 GM4862 JADE2 LOC646484 RFC1 SLC22A15 DGKD SGSM2 CDK3 LEF1 DLX1 FHDC1 ANKRD13A LOC100527964 LOC100289550
TMED7 LRRC37A4P TSKU VWA8 PBX2 TRPM8 EP300 HARS2 RILPL1 PDE10A JMJD6 TNRC6C BCR SGTB PRSS16 PPA2 CASC2 5730409E04RIK TAPT1 ESYT2 PCDH20 CEBPB ZNF285 MYO9A ADAMTS9
ARL4C C19orf44 NEK1 REPS1 BMS1P1 CAVIN2 RNF7 POU2F1 ZNF200 PHF20 ALOX12 LOC100294341 GRB10 SNTG2 SIK2 AFG2B FNIP2 RING1 HNF4G ZFHX4-AS1 MAPKAP1 PCMTD1 HIVEP1 ZNF418 SFPQ
LOC100287807 STX7 HERPUD1 GPBP1L1 POLR1E ATRIP MAN2A2 UBP1 IPO7 PPP1R15B PTHLH IPPK SAP30 BOK CCNF ZNF438 RTCA ING5 CNOT6 HCFC1 SLC15A4 RABL3 POLR3D PHKG2 CARS1
ANKS1A SHROOM2 SNX24 USPL1 TIGD7 ASB7 KLHDC8B MINAR1 ZWILCH TMEM200A PLEKHF1 LOC100509195 MYEOV PRMT6 LOC729599 TM7SF3 POLR3C CYBC1 ERBIN OR5H1 ST6GALNAC5 LIMCH1 IRS1 GTPBP3 LOC100507117
CEP57L1 PUS7 TACC2 ASAP2 SUPT20H FRMD4A D17WSU92E DDX11 TFDP2 HOXB2 BBIP1 TRIP12 CHERP MED4 CUL3 ZRANB1 SPIDR TRIO MGAT5 PNN ALMS1 PKP2 PUS1 LOC728743 LUC7L
PRAMEF1 USP12 ADAMTSL1 RBMX ZFP273 GPR119 ST3GAL6 OTUD4 WDR45B SHQ1 NT5DC3 WDFY3 LOC642533 MAP2K5 ZSCAN16 PCDHB3 PHACTR1 SRP19 IQCH PPM1A RTL9 HPCAL1 IARS2 TTK ATP5F1E
TCP11L1 FAM174A LOC100130468 SPON1 BCL2L13 TRABD SLC71A3P INTS15 LOC389895 GLIS3 INSIG1 APCDD1 EIF3A SLC66A1 KMT2C TRIM59 MPL B2M FBXW7 HNRNPC CALB1 IL10RA ZNF605 SHISA6 ANAPC1
TMEM127 ANKRD33B SLC24A3 CDCA4 SNX29 DDX59 ACVR1B COCH MIOS LOC284865 PTPN21 RRN3 HELZ COQ4 RRP1 AUTS2 MID1 FCHO2 SLC41A3 ADAM23 PCBP2 CEACAM21 PDS5B AGPAT4 PER3
HDX BCL11B PDZD8 RFFL LOC145663 GNAS DDX42 A4GALT EXOSC2 KCNN1 LOC100510047 FLAD1 RABEPK SLC38A10 RPL10 FGF13 MRPL27 GINS1 LCMT2 SACK1F ZNF395 LINC00174 SLC26A2 C8orf58 TMEM131L
LTO1 KIAA1549 RAB12 NUP58 MLLT6 KAT6B TMEM117 ROR1 EIF4A2 UGP2 TMEM135 NCOA5 ELAPOR2 RAB6C PIM3 SCARA3 CACHD1 MANEAL RAE1 EXTL3 EWSAT1 PRTG FAM171A1 OTUD7B SASH1
VIM PRP4K PRPF38B PTBP3 SLC30A9 PRKCE ARHGAP26 SPAST MAP3K8 GPANK1 SLC35F1 POLE2 SLC66A2 DFFA CARNMT1 MCF2 ZNF788P FXN F2RL2 POLQ ANKHD1 LINC00667 ERLEC1 KHDRBS1 RCCD1
CNST KCMF1 RET ZNF814 ARIH2 SENP6 DOT1L PLSCR3 DPH7 CCDC120 KIAA1549L SYT6 IFRD1 C4orf54 XRCC4 EGLN1 TXNDC11 PRR16 CYP2C8 BCAT1 EIF3M MACROH2A1 TMEM200B TMEM154 CCM2
ZNF606 VOPP1 KANK3 LOC731789 PROK1 PCBP1 CPNE4 AR USP9X PHF20L1 TRMT61A ADSS2 CFAP221 N4BP2L2 CNKSR2 SLC4A2 ARMH3 TERB2 CEP112 SCAI FGD4 ZNF681 HACD4 SNHG20 CNTLN
P4HA1 CPPED1 DDX51 RNF144B KAT7 ACVR2A CDH2 CTNS PIK3R1 LOC284373 IKZF4 ZNF234 FAM174B CLCN4 TRDN KLHL20 ZNF532 NXN TBX3 SDHAF2 LIN37 LRP5L LOC148413 ZNF783 TCEAL7
LPIN2 SLC25A42 IP6K2 STK39 SLC2A8 TNRC6B GEMIN6 AKAP12 TRHDE TIMM10B TUG1 FZD4 USP40 LOC552889 PPP6R3 WRAP73 FGFR3 NSMAF LOC389765 ARMC6 C6orf163 RFX4 CASK TAF1D PCNX3
MED14 INPP5F CSTF2T COQ2 ZMYND11 ITGA8 LOC100290215 LRCH1 NCOA1 SEC24B TBC1D32 SNRNP35 KIAA1217 EMC3 RAD54L2 CLPX ESCO2 ENSA DOCK5 KALRN STAG2 AKAP8 TRIOBP EPS15 SERPINB9
DTNBP1 GGA1 ZNF653 CRIPAK TAGAP PI15 KCNE2 LRRC8E DLEU2L LOC100130155 RFX2 PRKAG3 STOX2 TTN-AS1 ANKRD6 ACACB SNX1 DKFZP586I1420 EXOSC3 TMEM185B B4GALT6 GAS7 PDGFRA OGDH FHIP2B
ZDHHC2 CLMN RAI14 STRA6 RCHY1 LRRC70 PAFAH1B1 AKAP9 EPB41L1 LOC283070 GOLGA3 NIPBL PRO1167 SLC19A2 PLEKHA2 KCNH2 ARID5B SCD PTK2 GRM2 LOC100288092 ZBTB26 ABCA5 BNC2 E2F5
RPRD2 TARDBP MPHOSPH9 LETM1 ZBED11 GTF2E2 EXOC5 DTL KDM4A SPECC1L CSTF3 SP4 AFAP1 UTRN SHISA9 PPP2R5C ANKIB1 FOXD3 WSB1 EMILIN2 TRAF6 TUBB KDELR3 ZNF473 SMCO4
MEGF10 LOC100505862 WDR5B NAB2 PAXIP1 CDYL EXOC7 PELO ZNF93 DLG5 PLEKHG2 LARP1B ADCY3 SLC52A1 NPHP3 EDA MUC12 PCDHA2 LOC100506728 STIL SLC35F5 GYS1 IFT38 GRK3 SPRYD4
SLCO1A2 CD58 APOB IFI44 PPP2R2B ZNF789 NCOA3 DIPK1A WFS1 RYK N4BP1 CDKAL1 FLYWCH1 LOC100170939 CACNA1E ZNF74 APIP CES1F KMT2A ARMC8 LOC100130175 RAB3GAP2 ADCYAP1R1 EPHB2 FOXF1
CNTN1 IPO11 CCDC9B GOLGA4 CDC42EP3 AK2 CDC6 HS6ST3 BANP ACSM2 SPEN-AS1 GINS3 RSPH4A GPHN OLFR6 LOC729034 KIAA1586 ARSI TRIP4 APAF1 PRRC2B RNF32-DT ZBTB4 FTLP3 FBXW11
HNRNPL MFF KHDC4 LRRC63 FAM3C LRRFIP2 SAMD5 WDR20 RHOBTB3 TMLHE-AS1 CSTF1 HNRNPLL MCM9 ANO4 HBP1 PHLPP1 HOOK1 VPS54 GIMAP2 SYNE3 CCDC90B SKINT10 FOXN4 ITFG1 AGGF1
TXLNG ARHGEF12 SS18 ALG10B KRABD3 FN1 WDR4 MUCL3 SSBP2 PIGL CCN2 DCUN1D1 PRKX GORASP1 DCAF8 HCG22 NECTIN3 ARAP2 SOX11 ZBTB2 SARS1 FAM193B PDCD11 NF2 LOC100129858
SFMBT1 MYO1E AKT2 UBE2D2 OXTR GNAZ GNL1 EFCAB5 PDZD2 TVP23C LOC100505545 ZNF256 ZDHHC7 AHDC1 BMERB1 PIAS3 CNPY4 TBL3 CEP89 FLCN SENP2 SP3 SPATA13 PHLDB2 MED15
SYNPO HNRNPDL ORAI2 BRF1 MYO10 MIR17HG CDC42SE2 NEMP2 FRMD4B SLC35F6 MPRIP CANT1 CCNE2 PITPNM2 EZH1 PABPC4L ARNT SEMA4F MYNN SYT11 RNF185 MGC27345 IFNB1 PPP1R37 AHCTF1
RAD51AP1 POLR3A MELK DNAJC7 MAFB DCN CEP128 B4GALT7 STK38 LINC00308 AAK1 RERE BHLHE40 MACROD1 HCG18 ANKRD11 ADCY7 CTC1 SWAP70 NRP1 EPB41 TP53BP2 MSTO1 GIGYF2 MYLK
SLC12A7 NFYB STARD13 YPEL5 GATA6 UPRT KCNA2 USP6NL VASH2 LOC100506948 KDM6A SDF2L1 NAGS G3BP1 SIX4 DENND1B GTF2H1 RFX7 MNAT1 SUFU DGCR12 LOC100507110 ZNF235 XPR1 LONRF1
TNFRSF11A UBAP2 GTF2H2B USP20 ZSCAN12 ZFY ZNF280C LOC791120 WWC1 ZNF652 ETV6 FRMD8 NFIX BSG FBN2 ATP8B2 TMEM161B ZZEF1 MYT1L ARID3A HMGCS1 ALKBH8 LOC100506098 IKZF5 FCHSD2
LRRC4C ZNF655 ATF4 FHOD1 EAF2 GON4L DNAJA4 CTIF LOC388796 RAD1 MFAP4 FAHD1 WDR27 CSNK1G3 IFT57 ANKRD26 MARCHF1 OLA1 DNAAF9 PTCH1 CLUH LOC619207 LOC151878 SERPINB2 GPATCH1
PJA2 RIMBP3 SOX12 ERVK13-1 CADM1 LARS2 E2F2 SCN2A SEPHS1 CCAR1 CA13 SH2D1B SRRM2 KLHL18 SMG5 HARBI1 ROCK2 PLAGL2 ACVR2B TBC1D19 LRIG2 NDUFA10 OSBPL1A RPTOR UBA6
DTWD1 SNAP47 LRRC25 ARHGEF10L HIC2 AREG PALS2 FANCF FAM223A ADGRB3 B3GALT5 LINC02249 BTBD8 ZNF462 CENPF CHML PHF12 INVS SMAD7 ZFYVE1 ITPR3 SNORD68 KIAA0930 MRPS35 CCNB2
CALN1 MAPK12 SLC2A3 ARHGAP18 ZMYM5 E2F4 EYA3 FAM167A-AS1 CCDC171 TEAD1 E230025N22RIK CCNY CHTF18 YEATS4 ERP44 ZNF347 AP3M2 LGALS8 CDK14 LOC100996511 SEH1L ENOX2 URB1 PLD6 FAM168B
CEP152 RTN4IP1 ZNF341 MAMSTR ARPP21 STX16 SETD2 ANGEL2 KCNQ1 PPP1R26 ATP6V0E2-AS1 GPAT4 SLC60A2 COL4A1 SIRT1 STX1A CRLS1 BIRC6 XK DNAJC14 BNC1 DPP9 DIP2C SYNE2 NRF1
HELQ ZDHHC3 PREX2 USP15 LRP8 SLC10A7 COL27A1 GULP1 SEMA3A FBXL7 ZNF879 ZNF692 KCNQ5 LOC100507303 LOC100509635 CYB5B P4HA3 MTMR1 ZC3H4 ARHGAP23 ZNF557 SMYD4 LOC100507266 ZHX3 RIMKLB
